Gene set: CPC006 MCF7 24H-pp-30-11.1
Species: Homo sapiens
Database: Enrichr library LINCS L1000 Chem Pert
Set type: genes differentially expressed after treatment with a drug or compound
Resource: https://clue.io/

Up-regulated or higher (84):
- ACAA2 (acetyl-CoA acyltransferase 2)
- ACSBG1 (acyl-CoA synthetase bubblegum family member 1)
- ADAM17 (ADAM metallopeptidase domain 17)
- ADCYAP1 (adenylate cyclase activating polypeptide 1)
- AGK (acylglycerol kinase)
- AKIRIN2-AS1
- AKR1A1 (aldo-keto reductase family 1 member A1)
- ALDH7A1 (aldehyde dehydrogenase 7 family member A1)
- ANK2 (ankyrin 2)
- APMAP (adipocyte plasma membrane associated protein)
- APOF (apolipoprotein F)
- ARFGEF2 (ARF guanine nucleotide exchange factor 2)
- ARHGEF17 (Rho guanine nucleotide exchange factor 17)
- ARID4B (AT-rich interaction domain 4B)
- ATP2B1 (ATPase plasma membrane Ca2+ transporting 1)
- ATP6V0A1 (ATPase H+ transporting V0 subunit a1)
- ATRAID (all-trans retinoic acid induced differentiation factor)
- ATXN2L (ataxin 2 like)
- BLCAP (BLCAP apoptosis inducing factor)
- BRD3OS (BRD3 opposite strand)
- CACNA1G (calcium voltage-gated channel subunit alpha1 G)
- CACNA1H (calcium voltage-gated channel subunit alpha1 H)
- CALM1 (calmodulin 1)
- CAND2 (cullin associated and neddylation dissociated 2 (putative))
- CAPN1 (calpain 1)
- CAV2 (caveolin 2)
- CCNA2 (cyclin A2)
- CD47 (CD47 molecule)
- CD63 (CD63 molecule)
- CDC14B (cell division cycle 14B)
- CDCA4 (cell division cycle associated 4)
- CEP68 (centrosomal protein 68)
- CFH (complement factor H)
- CHAC1 (ChaC glutathione specific gamma-glutamylcyclotransferase 1)
- CLEC16A (C-type lectin domain containing 16A)
- CLU (clusterin)
- COMMD8 (COMM domain containing 8)
- COPZ1 (coat protein complex I subunit zeta 1)
- CRYZ (crystallin zeta)
- CSNK1A1 (casein kinase 1 alpha 1)
- CTNNAL1 (catenin alpha like 1)
- DDB1 (damage specific DNA binding protein 1)
- DICER1 (dicer 1, ribonuclease III)
- DNAJB2 (DnaJ heat shock protein family (Hsp40) member B2)
- ENPP1 (ectonucleotide pyrophosphatase/phosphodiesterase 1)
- ENSA (endosulfine alpha)
- ETHE1 (ETHE1 persulfide dioxygenase)
- EXD3 (exonuclease 3'-5' domain containing 3)
- EYA2 (EYA transcriptional coactivator and phosphatase 2)
- FBXO11 (F-box protein 11)
- FDFT1 (farnesyl-diphosphate farnesyltransferase 1)
- FOXC2 (forkhead box C2)
- FSCN1 (fascin actin-bundling protein 1)
- FUBP1 (far upstream element binding protein 1)
- GGCX (gamma-glutamyl carboxylase)
- GTPBP8 (GTP binding protein 8)
- HCK (HCK proto-oncogene, Src family tyrosine kinase)
- HDAC6 (histone deacetylase 6)
- HESX1 (HESX homeobox 1)
- HIC2 (HIC ZBTB transcriptional repressor 2)
- HLA-DRA (major histocompatibility complex, class II, DR alpha)
- ICAM2 (intercellular adhesion molecule 2)
- ID4 (inhibitor of DNA binding 4)
- IKBKB (inhibitor of nuclear factor kappa B kinase subunit beta)
- IKZF4 (IKAROS family zinc finger 4)
- LHCGR (luteinizing hormone/choriogonadotropin receptor)
- LINC00574 (long independently transcribed non-coding RNA 574)
- MIA2 (MIA SH3 domain ER export factor 2)
- MISP (mitotic spindle positioning)
- MTCL1 (microtubule crosslinking factor 1)
- MTHFR (methylenetetrahydrofolate reductase)
- NRIP3 (nuclear receptor interacting protein 3)
- NUP133 (nucleoporin 133)
- NVL (nuclear VCP like)
- PECR (peroxisomal trans-2-enoyl-CoA reductase)
- POLD4 (DNA polymerase delta 4, accessory subunit)
- PRR14 (proline rich 14)
- SLC25A13 (solute carrier family 25 member 13)
- SMNDC1 (survival motor neuron domain containing 1)
- TBC1D1 (TBC1 domain family member 1)
- TCERG1 (transcription elongation regulator 1)
- TCTA (T cell leukemia translocation altered)
- TIPARP (TCDD inducible poly(ADP-ribose) polymerase)
- TMEM230 (transmembrane protein 230)

Down-regulated or lower (33):
ACOX1, APOA1, APOOL, ARPP19, ASPH, ATXN10, BCAR3, CAT, CCNF, CD320, CD86, CDK16, CEP97, CPED1, DNAJC9, DYNLL1, DYRK2, EFCAB14, EXOSC5, FCAR, FKBP15, GFI1B, GMNN, MAPK13, PAK4,
PKIG, RPN1, RPS6, TIMM17B, WIPF2, WNT6, ZSCAN18, ZSCAN2
